LJP008 A375 24H-resveratrol-10
Homo sapiens, Enrichr library LINCS L1000 Chem Pert

Set type: genes differentially expressed after treatment with a drug or compound
Resource: https://clue.io/

Up-regulated or higher (51):
PIP, MAGED1, CTSG, GJA1, BID, CLC, G0S2, FABP4, ALOX5, S100A8, TACSTD2, CHST2, SDC1, CYBA, BTG2, LY96, CPA3, PECAM1, AKR1C1, TXNIP, GATA2, PGGHG, HP, ISOC1, CDKN1A,
BHLHE41, MAP1B, LTF, AKR1C3, ARHGDIB, CEACAM6, CXCR4, SELENBP1, VWF, PRG2, TBC1D9, SRGN, KIT, TNS1, CES1, OLFM4, CA12, AKR1C2, VCAN, SLPI, CHI3L1, FGFR3, CSTA, CAMK2N1, COL6A3,
CAPG

Down-regulated or lower (38):
BPHL, C6orf62, CCN3, CSNK2A2, DDX17, EGR3, ENO1, EXOSC4, FOLR1, FOSL1, GATM, GMDS, HSP90AB1, HSP90B1, HSPA8, IL6ST, LRRFIP1, MAFF, MIA, MKNK1, PDZK1, PEG3, PHLDA1, PHLDA2, PLEC,
PON2, PRAME, RPS21, SCRG1, SERBP1, TAGLN2, THBS1, TIMP3, TNFRSF11B, TUBB2B, TYRP1, VDAC1, YME1L1
